# Genes Up-Regulated In Pvalb/Th-expressing Interneurons Of zQ175DN Vs WT PMID32681824

Organism: Mus musculus
Source: Enrichr library HDSigDB Mouse 2021
Set type: gene signatures collected for Huntington's disease research
Resource: https://www.hdinhd.org/

Genes (145):
Aff4, Agap1, Ank3, Apba1, Arl15, Asic2, Astn1, Atp1a3, Cacna1c, Cacna2d1, Cacna2d3, Cacng2, Camk2a, Camk2g, Camta1, Cdh18, Cdh20, Cdh4, Chsy3, Cnksr2, Csmd1, Ctnna2, Cux2, Dgkg, Dgki,
Dnmt3a, Dock10, Dscam, Dscaml1, Dync1i1, Dzank1, Efna5, Elmo1, Epb41l3, Epha6, Erc2, Esrrg, Fam135b, Farp1, Fbxl20, Frmd4b, Fry, Gabbr2, Gabra2, Gnal, Gpc5, Grid2, Grik4, Grm7, Hipk2,
Il1rapl1, Iqsec1, Iqsec2, Itfg1, Jakmip1, Kcnab1, Kcnd2, Kcnh1, Kcnip1, Kcnip4, Kcnmb2, Kcnq3, Klf12, Ksr2, Lingo2, Lrp1b, Lrrc4c, Lrrc7, Lrrtm4, Macrod1, Magi2, Mast4, Mctp1, Megf11, Meis2,
Mgll, Msra, mt-Atp6, mt-Co1, mt-Co2, mt-Co3, mt-Cytb, mt-Nd1, mt-Nd4, Mtus2, Myrip, Myt1l, Nkain2, Nkain3, Nlgn1, Nmnat2, Nol4l, Nr3c2, Nrg1, Nrxn2, Ntm, Olfm2, Osbpl10, Osbpl6, Pacsin1,
Pard3, Pbx1, Pbx3, Pcdh7, Pcdh9, Pced1b, Pde4dip, Phactr1, Phc2, Plcl1, Ptprd, Ptprn2, Ralgps1, Rarb, Rasgef1b, Rbfox1, Rbfox3, Rere, Rims1, Robo2, Ryr3, Sertad2, Sgce, Sgms1, Shank2,
Shank3, Slc24a2, Slc35f1, Snx24, Snx29, Sphkap, Spop, Sptan1, Srgap2, Srgap3, Syne1, Tbc1d5, Tenm3, Thra, Tln2, Tspan9, Ttc7b, Vsnl1, Wnk2, Wwox

Study: PMID:32681824
